# Genes Up-Regulated In Expression In Quadriceps Muscle Of HSALR 20B Myotonic Dystrophy Mice (MOE430B Array) GSE14691

Organism: Homo sapiens
Source: Enrichr library HDSigDB Human 2021
Set type: gene signatures collected for Huntington's disease research
Resource: https://www.hdinhd.org/

Genes (183):
ABI2 ADAMTSL5 AFMID AHNAK2 AMHR2 ANAPC1 ANKRD6 AP1S2 ARFGEF2 ARHGAP44 ASAP2 ATRNL1 B3GALT1 BHLHE41 BRD3 BTBD8 C2CD5 CAMK2D CAMTA1 CCDC141 CCDC192 CCDC71L CCNY CD55 CILP
CLIP4 CNKSR1 COBL COL24A1 CPD CTNNA3 CTXN3 CYLD D2HGDH DMP1 EDA2R EEF2K EID2 FAM120C FAM171B FAM241A FBXL16 FBXL17 FBXL20 FGD6 FLNC FLRT2 FST FYCO1 GADL1
GAREM1 GNAL GOLM2 GPER1 H2BC10 H2BC21 H2BC4 H2BC5 H2BC6 H2BC7 H2BC8 HACD1 HOOK3 HSF2BP IFT122 IL20RB IP6K2 IVL KALRN KANK1 KATNAL1 KATNAL2 KCNC1 KCNQ5 KCP
KLHL23 KLHL29 KLHL30 KLHL41 KRT222 LARS2 LMNA LMO7 LMOD3 LNPK LPP LRP11 LRP2BP LRRCC1 LRTM2 LYRM4 MAMSTR MANEAL MAP1A MATR3 MEG3 METTL1 METTL15 METTL15P1 MGAT4A
MICU2 MIEF2 MLEC MLIP MLLT3 MORN2 MPPE1 MPPED2 MPZL3 MREG MRPS27 MTHFD2L MYBPC1 MYO1A MYO5A NAPRT NCS1 NFATC2 NOL3 NTAQ1 NTF4 NUDT16 OSBPL3 PANK2 PDE10A
PGM5 PHTF2 PIK3CB PLCB4 POLE4 POLR1D PPFIBP1 PPP1R12B PRDM2 PRKG1 PRUNE2 PTX3 PUM3 RAB11FIP5 RAP1GAP2 RFX7 RIIAD1 RNF122 RNF217 RTN4 SAT2 SCTR SELENOI SHISA4 SLC25A24
SLC43A2 SNHG8 SNX13 SPIRE1 SRPK3 STYXL2 SYNJ1 SYNPO2L TBC1D1 TCAIM TCEAL7 TET2 TFDP2 TLCD3B TMEM181 TNIK TPBGL TRIM2 TRIM7 TRMT13 TRPM5 TTC7A UACA UCHL5 UCP2
UPRT USP28 VGLL2 WIPF3 WIPI1 ZNF606 ZNF784 ZNF878

Study: GSE14691
